Organism: Homo sapiens
Source: Harmonizome dataset LINCS L1000 CMAP Signatures of Differentially Expressed Genes for Small Molecules
Set type: small molecule perturbation
Association: gene-small molecule associations by differential expression of gene following small molecule perturbation
Measurement: gene expression by L1000 assay

Increased expression (245):
1060P11.3, AAMDC, ACAA1, ACOT13, ADAM9, AHSP, AKAP12, AKR1B1, ALAS2, AMFR, AQP3, ARHGAP29, ARHGEF18, ARHGEF3, ASPH, ATP2B4, ATP6V1D, BCL3, BLVRB, BNIP3L, BSG, BTG1, CA2, CADM1, CAP1,
CAV1, CCL5, CCNG2, CD24, CD55, CD8A, CDK5, CDKN1C, CEMIP2, CETN2, CGA, CHCHD7, CHST12, CHST2, CITED2, CLIC5, CLPTM1, CLU, COL1A1, CORO1A, CP, CPD, CPM, CPS1, CPVL,
CRIP1, CRIP2, CSRP1, CTSA, CTSV, CXCL5, CYB5R1, CYFIP2, CYP11A1, DGKA, DHRS2, DLK1, DLX2, DNAJB1, DUSP1, DUSP5, EFNA1, EGLN3, EIF5A, ENAH, EPAS1, EPHX1, EZR, FAM117A, FAM89B,
FBLN5, FGF13, FKBP1A, FLNA, FN1, FOLR1, FOXG1, FOXO1, FOXO4, FSCN1, FTL, FYN, G6PD, GABBR2, GALNT10, GDE1, GDI1, GDPD5, GIMAP5, GLRX, GLS, GM2A, GNAI2, GNS, GRINA,
GRN, GSTA1, GULP1, H1-2, H3C10, HCFC1R1, HECTD3, HGF, HMOX1, HPCAL1, ID3, IFI30, IFI6, IGF2BP3, IGFBP5, IL2RG, IL32, INSIG1, JARID2, JPT1, KCTD13, KIF5C, KTN1, LAPTM5, LBH,
LCK, LIMCH1, LRRC17, LYVE1, MAN1A1, MAN2B1, MAP1LC3B, MAST3, MBNL2, MFAP2, MFGE8, MGST3, MINK1, MIR22HG, MLLT11, MMD, MNAT1, MSX1, MT1X, MVP, NCALD, NCAM1, NDRG1, NECTIN3, NEDD9,
NEU1, NIT1, NMT2, NPC1, NPC2, NPTX1, NQO2, NRCAM, NRN1, NTS, OPN3, PAPSS2, PBXIP1, PCDH9, PCSK1N, PCSK5, PDPK1, PEG10, PIK3R3, PITPNM1, PLA2G15, PLAAT3, PLAAT4, PLD3, PLIN2,
POLD4, POR, PRAF2, PRF1, PRKACA, PRSS8, PSAP, PSENEN, RAB29, RABAC1, RBKS, RHOB, RHOC, RHOF, RNF167, RNF5, ROGDI, RRAS, RTN2, SAT1, SCPEP1, SERPINA5, SERPINI1, SGCE, SH3BGRL3,
SHC1, SIX1, SKAP2, SLC17A7, SLC2A6, SLC31A2, SLC46A3, SLC6A8, SNN, SPCS1, SPTSSA, SSBP2, SST, STAB1, STAR, STOM, STX1A, SULT1A1, SULT1A2, TAX1BP1, TCF7L2, TCIM, TFE3, TFPI, TFPI2,
TIMP2, TKT, TKTL1, TM7SF2, TMSB15A, TNNT1, TPP1, TRAK2, TRIM2, TSPAN4, TUFT1, TXNRD1, UBE2H, UCP2, VCAM1, WDR26, WNT5A, WWTR1, YPEL5, ZNF91

Decreased expression (254):
MBP, NCAPH, PRC1, ANP32B, PLEKHA5, PLCB4, IRS2, FAIM, ICAM3, BID, FOXM1, NFKB1, NDC80, SPRY2, KANK1, F12, FHL2, PDGFA, TIPIN, POGK, GTF3A, SLC17A9, CKAP4, GALNT12, GINS1,
MME, NCAPG, RRM1, PLK1, SYPL1, CHI3L1, IER3, NMI, GTSE1, GINS3, TFF1, WDR43, SREK1, TIMELESS, NSMAF, RAD51AP1, CXCL11, SUMO3, PDE10A, ST7, COMT, PCBD1, ITGB5, SPON2, GPX2,
FBXO11, RRM2, CPE, KRT5, IGFBP7, TYMS, FABP5, CTPS1, ALDH1A3, GAL, ASPM, TNPO1, MYO5C, SRSF10, CELF2, MREG, TRIM22, BDH1, MCM4, NOL11, DDX3Y, PTPRN2, FEN1, KRT13, NUDT15,
CENPU, DEK, DDX21, PBK, CBFB, DCTD, RAD51, KIF11, IFI44, NNT, FXYD3, ACAT2, CXCL10, ABHD2, TUBB6, TRIB3, MEIS3P1, LPL, POLE2, TSR1, MSRA, DLC1, TRIP13, RANBP1, AKAP1,
BTG3, STEAP1, MRPL15, PPIF, CD81, RBM39, BIRC5, MCM7, HMGB1, SRSF7, PARVB, CSE1L, TNFAIP6, DDAH1, C2CD5, SPRR3, FANCL, ZNF721, ECPAS, EMP1, ALDH5A1, C1QBP, CCND1, ST6GALNAC2, MYB,
PKP1, HELLS, LMNB1, ZWINT, MCM3, BASP1, KLK11, PLBD1, RAD54B, PCNA, TTK, NCAPD3, ARMCX1, SPAG7, IFIT3, KRT16, SORD, TFDP1, MCM5, PDZD2, MTHFD1, CTSK, DBF4, SEC22B, KPNB1,
DNAJC9, CD44, DHFR, SNRPE, DNAJC2, DUT, CCNA2, ESR1, THBS2, SLC7A1, SEH1L, SMC2, MKI67, PFKL, IL1RN, TRIP6, HMGB2, PAICS, IFITM3, MZT2A, AK4, ADI1, RBBP8, PPFIBP2, MAFF,
JADE2, KIF4A, DNMT1, SPARC, HNRNPM, ESPL1, PLSCR1, PSMB10, SPC25, BUB1, MTARC1, HNRNPAB, BCLAF1, XBP1, ARMCX5, KLK10, DNPH1, SRSF2, GINS2, HNRNPH1, ATP10B, DCK, DTL, SLC43A3, NME4,
IFRD2, EXOSC8, MAD2L1, NUP54, KIF15, YWHAE, RCN1, SPINK1, WEE1, SPR, PCLAF, DSCC1, CD58, FBXO5, SGK1, SLCO1B3, MRPS30, SLC25A15, DKC1, AURKB, IFI16, FERMT1, ENOSF1, SERPINB13, CDC25A,
UBE2C, NPEPL1, OGFOD3, GTPBP8, RGS5, RFC3, S100A2, TRIM29, ATF5, NBN, GBP1, SLC27A2, CBR3, TP53, BMP7, TMPO, DYNC1LI2, TUBB, FANCI, CHEK1, ING3, HNRNPA1, MXRA5, EIF5, RTP4,
MZT2B, MCM2, IRAK1, TSPO

Gene set: BRD-K69840642_HDAC6 inhibitor ISOX_MCF7_24.0_h_10.0_um
